Gene list: CPD003 MCF7 24H-digoxigenin-10.0
Species: Homo sapiens
Database: Enrichr library LINCS L1000 Chem Pert
Set type: genes differentially expressed after treatment with a drug or compound
Resource: https://clue.io/

Up-regulated or higher (120):
C1orf116 PPP2R5C APOO MAPKBP1 ADCYAP1 ZNF512B ABCA1 RECK ATP2B1 IFT81 CA14 LOC100505960 NR0B2 E2F3 SFI1 CDKN2D PPP2R5B BIN1 SFN IL16 CDKN2A ODR4 DUSP3 TBC1D1 SZRD1
GUCA1A CSF2RA MYOZ2 DYNC1LI2 NEMP1 NPR1 DLGAP2 CCDC30 OXSR1 AQP1 CACNA1G FRY TAF1A BRCA2 KDM4A ACTG1 SH3BP5 PLPBP H2BC4 STK38 FUT4 CAPN10 GTSE1 NDUFS3 GABRA3
BDH2 LIMCH1 BAHCC1 ACSBG1 CWC25 PWP1 ZNF862 TMCO1 GJD2 CDH15 DDX28 PPP1CC NPRL3 ATXN10 ATP10B XK PPFIBP2 L1CAM ANXA4 TACR1 BTD CEP104 CCND2 HUS1 COX7C
NOS2 CFH FGF5 ITGB5 FGF6 PNP CLCN7 NABP1 MPIG6B NR0B1 GGT5 KAT6A DYRK2 PLEKHH3 FAM234B KDM4B MDN1 DHPS HBB NUP93 GULP1 DPM2 HCG4B CBLB PRDM2
CACNA1C TRAM2 PKP3 HDHD5 POLE2 RAD50 EI24 IQGAP1 PGRMC1 CDC25B TCF12 PTGES SLC30A3 VWA7 ZNF83 CPLX2 FBXW10B REG1CP NPR2 COL6A1

Down-regulated or lower (118):
ABHD2 ABHD6 ACOT7 ACTG1 AFM AKR1C1 ALOX5AP ANXA2P3 APOC4 AREG ARHGAP35 ARNT2 ASGR2 ASMT ATXN7L1 BNC2 CALCRL CALM1 CALM3 CANT1 CAPN6 CASC3 CASP10 CCDC33 CCL5
CD24 CDY1 CENPC CEP135 CEP57 CHAD CHRDL1 CLINT1 COCH COPB2 COX7A2 COX7B CPA4 CR2 CTSD CYP2W1 DMRT1 DOCK9 DPF2 DVL2 ECD EFCAB14 EFNA4 EHMT1 ELAVL1
ELK1 EML3 EPHB2 FAM135A FBXO11 FCGR2C FIS1 FLJ11292 FPR1 FRMPD1 FZD4 GABPB1-IT1 GABRP GALR3 GAS2L1 GDF3 GFI1 GNB5 GPR161 GPR88 GRIN1 GRM4 GUF1 GYPB H2BC8
HBQ1 HFE HPCAL4 IGFBP1 IGFBP2 IL6ST LINC03124 MBNL2 MNAT1 MOG MRFAP1L1 MRM1 NRG1 NRIP1 P2RY13 PAICS PAK6 PIGB PIK3R3 PRDX3 PRDX4 PRDX6 PRKCI PTPN13 RAB11B
RPS6 RPS6KA1 SHB SKP1 SMNDC1 SRC STXBP2 TCF20 THAP11 TIMCC TLR4 TMEM258 TPD52L2 TRAPPC6A UBE3B UBE3C UTP25 XPNPEP3
